Gene list: H3K4 Mono-Methylation Facultative Readers GSE50590 1
Species: Mus musculus
Database: Enrichr library RNAseq Automatic GEO Signatures Mouse
Study: GSE50590
Set type: genes differentially expressed between conditions of a GEO RNA-seq study

Up-regulated or higher (250):
Ttl, Hexb, Pon2, Limk1, Rhobtb3, Selenoh, Mras, Ccnd1, Ermp1, Pfkfb3, Serpinb8, Dusp8, Scarb1, Piezo2, Mroh2a, Net1, Antxr1, Cnot6, Sdc4, Hace1, Ezh2, Atp10a, Spata13, Htra3, Ago1,
Arhgef39, Slc4a8, Mms22l, Zfp236, Cdca8, Ercc6l, Calm3, Slc43a3, Hipk3, Ddhd1, Lpcat1, Ptn, Pgf, Esco2, Tanc2, Cenpb, Pmm1, Sack1d, Nek2, Neurl3, Slc25a10, Ppm1l, Ect2, Ddx41, Rgs3,
Elmo2, Calu, Ino80c, Uap1, Tram1, Emp1, P3h2, Ggta1, Cep55, Avl9, Tnfrsf1b, Ltbp2, Mgat1, Fam177a, Anpep, Pgm1, Jak2, Frs2, Rem1, Dcn, Rab27b, Sema7a, Strn, Tagln2, Prr11,
Dagla, Mitd1, Eml4, Sox9, Cdc6, Zcchc14, Gosr1, Sapcd2, Hivep3, Map3k3, Coro2b, Med15, Chst1, Sestd1, Hdc, Piga, Lbh, Arhgef10, Lonrf3, Vrk3, Oaz2, Slc29a3, Nefm, Gpr161, Mindy3,
Camk2d, Dcaf1, Tnrc6c, Pcyt1a, Jam2, Chfr, Pacs2, Mertk, Hmga1, Slc25a24, Klf13, Rhou, Apln, Uap1l1, St6gal1, Etv4, Ildr2, Casp2, Cyb5r3, Prep, Mis12, Abcg2, Als2, Nr4a2, Cdkn2d,
Rps6ka3, Nemp1, Plekha6, Vim, Dlx3, Blnk, Acsl1, Arsj, Thbs2, C3ar1, Reep5, Lrp8, St6galnac6, Klf6, Cmpk1, Sae1, Rell1, Card19, Zfp451, Notch1, Itpripl1, Gdf11, Dock5, Cav1, Csnk1e,
Unc5b, Spp1, Fkbp5, Slc39a10, Phf19, Gzme, Cdc45, Bend6, Kdm1b, Qsox2, Gas7, Uchl5, Cpne2, Plp2, Snx27, Mcm2, Slc30a4, Tmpo, Piezo1, Tollip, Klhdc8a, Dhfr, Akt3, Sntb2, Creb1,
Cd9, Ctxnd1, Wipi1, Arhgap31, Ldlrap1, Afap1l2, Suclg2, Fmnl2, Tnks, Pltp, Sh3bp5, Emp3, Ngef, Bcam, Atad2, Arhgap32, Hmga1b, Ano1, Tmppe, Nrm, Mgst3, Antxr2, Itpripl2, Flt1, Fam171b,
Kif5c, Eaf1, Sgms2, Enpp4, Tbc1d14, C1ra, Paqr4, Tppp3, Pxdc1, Dnph1, Il17rd, Metrnl, B4galt1, Gm20605, Irs1, Zdhhc2, Etv1, Kctd9, Dusp6, Nfic, H2az1, Tram2, Bard1, Dek, Masp1,
Tyms, Wsb2, Arhgap18, Tm4sf1, Spef1, Pfn2, Jcad, Msc, Camkk2, Hhip, Anln, Bach1, Mtmr10, Ncapg2, Rab11a, Racgap1, Ube2g2, Bloc1s2, Rras2, Wwp1, Plat, Cd2ap, Adgra2, Afdn, Bnip3l

Down-regulated or lower (250):
Eif4a-ps4, Vcp, Cald1, Slc38a10, Ca3, Zc3hc1, Golga7, Sephs2, Hdlbp, Lsp1, Copg1, Arfgap1, Akr1b1, Bin3, Pbxip1, Wbp1l, Hexim1, Eef1b2, Rnf41, Thbs1, Zfp113, Rab2a, Trappc12, Snx1, Trpc4ap,
Stk4, Acads, Psmc2, Fam8a1, Copb1, Ap3d1, Fkbp14, Aamp, Ndufs2, Ctnna1, Limk2, Mrps16, Cbx1, Ptgr1, Rtraf, Entpd7, Palld, Srxn1, Capzb, Tomm22, Fam114a2, Tsc22d1, Slc25a16, Smarcd1, Suds3,
Col5a2, Vps53, Polr2d, Gmppa, Eef1a1, Col1a1, Cnnm2, Ube2d1, Bri3bp, Ryr3, Ube3b, Traf4, Pard3, Top1, Mllt11, Sart1, Epha4, Tnnt1, Dhx38, Lman1, Pex6, Hoxc10, Tpm3, Golga2, Pigk,
Plekho2, Cavin1, Fbxo22, Ei24, Sh2b1, Ap4b1, Polr1d, Bin1, Hus1, Tcf25, Sf3b2, Kdm2a, Tpm1, Atp6v1a, Purb, Rlim, Daam2, Psma5, Wbp2, Taf13, Vasp, Tbx15, Cd200, Wdtc1, Clint1,
Chd7, Zfp322a, Hpgd, Becn1, Ptpra, Tagln, Harbi1, Fgf11, Ccnj, Ppil2, Lpcat3, Snx17, Sorcs2, Drg1, Dcaf8, Gdi2, Sparc, Pigs, Igfbp5, Fmo1, Arf1, Arcn1, Copg2, Vwa8, Pgm2,
Pgd, Tef, Gsta4, Ppp2r2a, Zfp503, Zmat2, Dffa, Col1a2, Myl9, F2r, Zfp994, Kmt5b, Ppp2r1a, Pmepa1, Gbf1, Zkscan5, Nsdhl, Ints2, Top1mt, Snx19, Slc9a8, Fnta, Ralbp1, Ist1, Nt5c,
Trak2, Sec13, Atp6v0a2, Kpna6, Yaf2, Cemip2, Tob2, Tnip1, Zfp664, Akap8l, Hsp90ab1, Lox, Ucp2, Myo18a, Nbr1, Chsy1, Mgst2, Pafah1b2, Rnf40, Cdc27, Specc1, Selenon, Fth1, Yipf4, Arl14ep,
Apol10b, Lrp6, Copa, Angpt1, Ablim1, Mest, Cited2, Eya4, Abraxas2, Foxp4, Eif4a1, Ddx1, Pphln1, Actg2, Zfp46, Psmd7, Cdk7, Tmem214, Itgb8, Adamts4, Pex5, St8sia2, Taldo1, G6pdx, Sec31a,
Vps25, Scd1, Fkbp7, Mrfap1, Sema6a, Senp7, Pip4p2, Ubxn4, Prkaa1, Txlna, Golga4, Zfp617, Rrn3, Abhd17a, Ginm1, Pls3, Arl10, Copz1, Pcbp2, Ctnnbl1, Cmtm6, Bak1, Heyl, Dynlt3, Lpin3,
Acta2, Mtif2, Mrpl22, Msl1, Dnajb5, Pde4b, Mfn1, Cops2, Tbc1d1, Ncam1, Snap23, Zfp260, Rmdn2, Spop, AI464131, Zmynd8, Mat2b, Tomm5, Ski, Mocs2, Snrpb2, Cope, Lypla2, Ccdc88c, Gatad2a
